Gene set: GSE205730,GSE205731 2 V 3 TAZEMETOSTAT HUMAN
Species: Homo sapiens
Database: Enrichr library RummaGEO DrugPerturbations 2025
Study: GSE205730, GSE205731
Set type: genes differentially expressed after treatment with a drug or compound
Resource: https://rummageo.com/

Up-regulated or higher (1660):
A2ML1 ABAT ABCC3 ABCG1 ABHD17C ABHD5 ABLIM1 ABRACL ACACB ACADL ACAN ACE ACKR3 ACOT11 ACOT13 ACOX2 ACSL1 ACSS1 ACSS2 ACSS3 ACTA2 ACTR10 ADAMTS9 ADARB1 ADCY1
ADCYAP1 ADD2 ADGRD1 ADGRL1 ADGRL3 ADH5 ADSS1 AFAP1L1 AFDN AFF2 AFG2B AGAP1 AGTPBP1 AHCYL2 AHNAK2 AIF1L AK7 AK9 AKAP12 AKR1B10 AKR1C1 AKR1C2 AKTIP ALDH1A3 ALDH3A2
ALDH3B2 ALPK1 ALS2 ALX4 AMACR AMN1 AMOT ANAPC16 ANGPTL4 ANKH ANKRD18B ANKRD29 ANKRD33B ANKRD34B ANKRD44 ANKRD6 ANO1 ANXA3 ANXA4 ANXA6 AOX1 AP1M2 AP3S1 APBA2 APOC1
APOL4 APPL2 AQP3 ARAP2 ARB2A AREG ARFGEF3 ARHGAP36 ARHGAP44 ARHGAP9 ARHGEF10L ARHGEF3 ARK2C ARL14 ARL14EPL ARL4A ARL8B ARMCX1 ARMCX3 ARMCX6 ARNT2 ARPC3 AS3MT ASF1A ASNS
ASPNAT ASRGL1 ASS1 ATF3 ATG10 ATG12 ATOH8 ATOSA ATP10B ATP1A3 ATP2C2 ATP5F1C ATP5PO ATP6V0D2 ATP6V1C1 ATP6V1D ATP6V1E1 ATP6V1G1 ATP6V1H ATP7B ATP8A2 ATP8B2 ATP9A ATRNL1 ATXN10
B3GAT1 BAG1 BAMBI BARX1 BARX2 BATF3 BBS4 BCAR3 BCAS2 BCAS3 BCL11B BCL2 BCOR BEND7 BET1 BEX2 BEX3 BHLHE41 BICC1 BICD1 BLOC1S2 BLVRB BLZF1 BMP6 BMP8B
BNC2 BORCS7 BPGM BPIFB4 BRD7 BRINP2 BTG2 BTG3 BUB1B BUB3 C11orf58 C11orf71 C11orf86 C12orf60 C12orf75 C14orf132 C1orf115 C1orf21 C1orf210 C1orf226 C1QL1 C21orf91 C2CD4C C2orf76 C4orf33
C8orf88 CA12 CA2 CABLES2 CACHD1 CACNA1C CACNA2D1 CACYBP CADPS2 CALCA CALCOCO2 CAMK1D CAMK2D CAMK2N1 CAMTA1 CASP14 CASP4 CASP6 CASTOR2 CBR4 CBX2 CBX8 CCDC110 CCDC112 CCDC121
CCDC69 CCDC71L CCDC92 CCL20 CCNA1 CCND1 CCNDBP1 CCNE1 CCNE2 CCNG2 CCPG1 CCSER1 CCZ1B CD22 CD302 CD52 CD55 CD70 CD83 CDC16 CDC50B CDCA7L CDH11 CDH19 CDH22
CDK1 CDKL5 CDKN3 CDON CDPF1 CDX2 CEACAM1 CEACAM6 CEBPA CEBPG CELF2 CEMIP CENPP CENPS-CORT CENPU CEP70 CEP78 CERS4 CES1 CETN2 CETN3 CFAP20DC CFB CFH CFI
CH25H CHCHD7 CHGA CHGB CHI3L1 CHI3L2 CHIC1 CHMP4C CHMP5 CHORDC1 CHRAC1 CHRFAM7A CHRM3 CHST15 CHST2 CHST8 CHURC1-FNTB CIAO2A CISD1 CISD2 CITED1 CITED2 CKMT1A CKMT1B CKS1B
CKS2 CLCA2 CLCN5 CLCNKA CLMN CLVS2 CMAS CMPK2 CMTM8 CMYA5 CNBP CNIH2 CNKSR2 CNKSR3 CNOT2 CNTN1 CNTNAP2 COA5 COBL COBLL1 COCH COG2 COL13A1 COL17A1 COL8A2
COL9A3 COMMD3 COMMD3-BMI1 COMMD6 COMMD8 COPS8 COQ9 CORIN COX20 COX6C COX7A2L COX7B COXFA4L3 CPEB4 CPNE8 CPPED1 CPQ CPVL CR2 CRABP1 CRABP2 CRACD CRACDL CREB5 CREG2
CREM CRISPLD1 CRMP1 CRTAC1 CRYBA2 CRYL1 CSRP2 CST7 CSTA CSTB CTNNA1 CTNNAL1 CTSV CUL1 CWH43 CXCR1 CYB5A CYB5B CYB5R2 CYCS CYFIP2 CYP1A1 CYP26B1 CYP2J2 CYP2S1
CYP4F22 CYP4X1 CYP7B1 CYRIB CYS1 CYSTM1 CYTL1 DAAM1 DAAM2 DAB2IP DACT2 DAPK1 DAPP1 DAZAP2 DBI DCLK1 DCLRE1A DCP1B DCTN6 DDX18 DECR1 DENND10 DEPDC1B DERA DHRS9
DHX32 DIPK1A DIRAS1 DKK1 DLC1 DLL1 DLX2 DLX4 DMBT1 DMBX1 DMD DMRTA2 DNAJA4 DNAJC12 DNAJC15 DNAJC6 DNMT3A DNMT3B DPEP2 DPM1 DPY30 DPYSL3 DRD2 DSCC1 DSN1
DSTN DTD1 DTNA DTNB DUSP2 DUSP3 DUSP6 DUT DYNLT1 DYNLT3 DYRK3 E2F8 EBF3 ECEL1 EDARADD EDNRA EEF1A2 EEF1E1 EEIG2 EFCAB7 EFHD1 EFL1 EFNB3 EFS EGFL7
EGR3 EHF EHHADH EIF1B EIF2AK1 EIF3M EIF4E3 ELAPOR2 ELFN2 ELOVL2 ELOVL4 ELP4 EML1 EMP2 EN2 ENOPH1 ENOX2 ENPP1 ENPP4 ENPP5 ENTPD3 EPAS1 EPB41L4A EPB41L4B EPDR1
EPGN EPHA4 EPHA6 EPHA7 EPHB2 EPHB6 EPHX2 EPHX4 EPN2 EPOP ERBB4 ERICH2 ERLN ERO1B ERP27 ESCO2 ESD ESR1 ESRP1 ETFA ETNK2 ETV1 ETV5 EVL EXOC2
EXOC6 EXOC6B EYA4 F2R F2RL1 F8 FAAH2 FADS2 FAIM FAM107B FAM110C FAM111A FAM111B FAM135A FAM149A FAM149B1 FAM162A FAM184A FAM227B FAM3C FAM76A FAM81A FAM89A FAR2 FARP1
FBLN1 FBLN2 FBLN5 FBP1 FBXO25 FBXO33 FBXO8 FBXO9 FCHSD2 FDFT1 FDX1 FGF13 FGFBP1 FGFR2 FGFR3 FHL2 FIBCD1 FIG4 FKBP5 FLNC FMNL2 FNIP1 FNIP2 FOLR2 FOS
FOXA1 FOXA2 FOXC1 FOXE1 FOXF1 FOXF2 FOXI3 FOXL1 FOXL2 FOXL2NB FOXN3 FOXO1 FOXO4 FOXP1 FOXQ1 FRMD3 FRMD4A FRY FST FTH1 FUCA1 FUNDC1 FUOM FUT4 FXYD3
FXYD6-FXYD2 FYN FZD1 FZD10 GABPB1 GABRA2 GABRQ GALNT11 GALNT14 GALNT15 GALP GAREM1 GATA2 GATA3 GATM GBP2 GCH1 GCLC GDA GDAP1 GDE1 GDF15 GFY GGCT GGPS1
GJA1 GJB2 GJB6 GK GKAP1 GLB1L2 GLCCI1 GLDC GLIPR2 GLO1 GLRX GLRX3 GLS2 GLUL GLYAT GMDS GMNN GMPR GNAI1 GNAL GNAO1 GNAS GNAZ GNB5 GNE
GNG4 GNL2 GOLGA7 GOLGA8B GOLT1A GPAT3 GPC4 GPC5 GPNMB GPR137B GPR27 GPR37 GPR87 GPRASP2 GPRC5B GPSM2 GRAMD1B GRAMD1C GRB10 GRB14 GRHL1 GRK3 GRM8 GRTP1 GSE1
GSKIP GSR GTF2F2 H2AC6 H2AZ1 H2BC11 H2BC12 H2BC13 H2BC21 H2BC26 H2BC5 H3-3B H4C15 HADH HAND1 HAND2 HAPLN3 HAS3 HAUS1 HBEGF HDAC9 HDDC2 HEBP1 HEBP2 HECA
HEPHL1 HERC5 HHEX HIGD1A HINT3 HIVEP3 HLA-B HLA-DMB HLA-DQB2 HLA-DRA HMGA2 HMGB2 HMGB3 HMGCS1 HMGN2 HMGN5 HNF4G HNRNPA1 HNRNPF HOMER2 HOOK1 HOXA13 HOXB3 HOXB7 HOXB9
HOXD13 HOXD8 HPGD HRH2 HRK HSBP1 HSD17B4 HSD17B7 HSDL1 HSPA12A HSPB8 ICA1 ID1 ID2 ID4 IDH1 IDH3A IDI1 IDNK IFI16 IFITM1 IFT88 IFTAP IGF2BP1 IGF2BP3
IGFBP2 IGFBP5 IGFBP7 IGFL3 IGSF23 IGSF9B IL17D IL17RB IL17RD IL18 IL1A IL1R1 IL1RN IL20RA IL33 IL33R IL6 IL6R INA INHBB INKA2 INO80C INPP5A INSIG1 INSIG2
INSR INSYN2B IQCJ-SCHIP1 IRF2BP2 IRS2 IRX1 IRX5 IRX6 ISL1 ISL2 ISLR2 ISM1 ISOC1 ITGAX ITGB8 ITPR1 JAM3 JCAD JPH1 KANK1 KANK4 KAT14 KATNAL2 KAZN KBTBD11
KCNAB2 KCNK1 KCNK2 KCNN1 KCNQ3 KCNS3 KCTD18 KCTD3 KCTD6 KDM7A KHDRBS3 KIAA1217 KIF16B KIF21A KIF26A KIF5C KLF10 KLF4 KLF5 KLF9 KLHDC7A KLHL2 KLHL29 KLK1 KLK10
KLK12 KLK14 KLK5 KLK6 KLK9 KNSTRN KRT15 KRT23 KRTAP5-1 KYNU L3MBTL3 LACTB2 LAIR2 LAMA1 LAMTOR3 LCMT1 LCN2 LDHC LDLR LEF1 LGALS12 LGALS7B LGALS8 LGALSL LGI2
LGI3 LGR6 LHPP LHX2 LHX6 LHX9 LIPG LMO2 LMTK3 LMX1B LNX1 LNX2 LONRF1 LONRF3 LOXL4 LPAR3 LPIN1 LPIN2 LRAT LRATD1 LRATD2 LRG1 LRP1B LRP3 LRRC1
LRRC28 LRRC8C LRRC8D LRRCC1 LRRFIP1 LRRTM4 LSM3 LURAP1L LXN LY75-CD302 LYPD1 LYPD6 LYPD6B LYRM2 LYSET LZTFL1 LZTS1 MAF MAFB MAGED4 MAGEF1 MAGEH1 MAL2 MALL MALSU1
MAOA MAP1LC3B MAP3K13 MAP6 MAP7 MAPK4 MAPK8 MAPRE1 MAPRE2 MAPRE3 MARCHF8 MARCOL MARK1 MATCAP2 MBD4 MBOAT2 MCF2 MCF2L MCOLN3 MCTP1 MDH1 MECOM MED12L MED31 MED7
MEF2A MEF2C MELK MEOX1 MEST METAP2 METTL5 METTL9 MFAP3L MFF MGAT4A MGME1 MGP MICU1 MICU2 MIMS2 MINDY3 MKKS MKX MLF1 MLLT3 MMAB MMADHC MMD MMP1
MMP10 MNAT1 MNS1 MNX1 MOCOS MORC4 MOSMO MOSPD1 MOSPD2 MPC1 MPC2 MPP7 MRAS MREG MSANTD3-TMEFF1 MSI2 MSMO1 MSRB2 MSX2 MTARC2 MTHFR MTM1 MTMR10 MTSS1 MTUS1
MTX2 MUC1 MUC4 MUC5AC MUC6 MVB12B MXI1 MYADM MYB MYCL MYEF2 MYLIP MYLK MYO1D MYO5A MYO5C MYOCD MYZAP NAA20 NACA NAE1 NANOS1 NAP1L2 NAP1L3 NAV2
NBPF3 NCF2 NCOA1 NDRG1 NDRG2 NDRG4 NDUFA5 NDUFA6 NDUFA8 NDUFAB1 NDUFB5 NDUFB6 NDUFS4 NDUFV2 NEDD1 NEFL NELL2 NEO1 NES NEURL1B NFASC NFIA NFIL3 NFKBIA NGEF
NGFR NHLH2 NIBAN1 NID1 NIPA1 NIPAL2 NIPSNAP2 NKD1 NKD2 NKX2-2 NKX2-5 NLGN1 NLGN4X NME7 NMI NMNAT2 NMU NNMT NOG NOTUM NOX5 NPAS2 NPC2 NPNT NPR1
NPTX1 NPTXR NPY1R NR2F1 NR3C2 NR4A2 NR5A2 NRCAM NRDC NRGN NRIP3 NT5E NTF3 NTPCR NTS NTSR1 NUSAP1 NXPH2 NXT2 NYNRIN OAT OCRL OGDHL OLA1 OLFM1
OLFM2 OLFML3 ONECUT2 OSBPL6 OSBPL9 OSGIN2 OSTF1 OTOG OTUD1 OTULINL OVOL1 OXTR P2RY1 P3H3 PABIR1 PADI2 PAIP2 PAIP2B PALMD PANX2 PAQR8 PARD3B PARD6G PARK7 PARM1
PAX6 PBK PBX1 PBX3 PCDH1 PCDH7 PCDHAC1 PCGF5 PCLAF PCNA PCSK5 PCSK6 PCSK9 PDCL3 PDE2A PDE4A PDE5A PDE8B PDE9A PDK3 PDLIM3 PDZD4 PDZRN3 PELI2 PEPD
PERP PET117 PEX11A PFDN4 PFKFB2 PFN2 PGAP4 PGBD1 PGBD5 PGLYRP4 PHF11 PHLDA1 PI4K2B PIAS2 PIP4K2A PIP4P2 PIR PITPNC1 PKIA PKIB PKN1 PKNOX1 PLA2G4A PLAAT1 PLAG1
PLCB1 PLCG2 PLCL2 PLEKHA6 PLEKHG1 PLEKHH2 PLGRKT PLIN2 PLLP PLRG1 PLS1 PLSCR1 PLXNA2 PNLIPRP3 PNPLA8 PNRC1 PODXL POLE2 POLR2K POMP POU2F3 PPA1 PPARG PPCS PPFIBP2
PPIL1 PPL PPM1E PPM1H PPP1R14C PPP1R7 PPP1R9A PPP2CA PPP2R2C PPP2R5A PRDM11 PRDM13 PRELID3B PREPL PREX1 PRG2 PRIMA1 PRKAA2 PRKAG2 PRKAR2B PRKCA PRKCH PRKG2 PRNP PRPF38B
PRPS2 PRR15 PRR18 PRRG4 PRRX2 PRSS12 PRSS16 PRUNE2 PRXL2A PSCA PSG9 PSMA1 PSMA2 PSMA3 PSMC2 PSMG2 PSTPIP2 PTER PTGES PTGS1 PTGS2 PTK2 PTN PTPN3 PTPRD
PTPRT PTPRU PTPRZ1 PTS PURG PXMP2 PXYLP1 PYCARD PYGO1 RAB11A RAB11FIP4 RAB12 RAB26 RAB38 RAB3IL1 RAB3IP RAB4A RAB6A RAB6B RAB9A RAI2 RALGAPA2 RAN RANBP9 RAP1A
RARRES1 RASEF RASGEF1A RASGRF1 RASL11A RASSF8 RAVER2 RBBP8 RBIS RBM11 RBM18 RBM24 RBM47 RBP4 RBP7 RBPMS2 RCBTB1 REEP6 REPS1 REPS2 RETREG1 RFC5 RGS12 RGS17 RGS2
RGS7 RHCG RHEB RHOB RHOQ RHOT1 RHOU RHPN2 RIDA RIMKLB RIMS3 RIMS4 RIPK2 RMDN1 RNASE1 RNASE7 RND2 RNF103-CHMP3 RNF114 RNF130 RNF141 RNF144A RNF144B RNF152 RNF180
RNF182 RNF2 RNF6 RORB RPL17-C18orf32 RPRM RPS15A RPS3A RPS4X RPS6KA2 RRAGC RRAGD RRAS2 RRM2 RSRC1 RSU1 RTBDN RTN4RL2 RTRAF RWDD1 RWDD4 RYBP RYR1 S100A6 S100A7
S100A8 S100A9 S100P SACK1B SALL2 SAMD11 SAMD12 SAMD5 SAP30L SATB1 SAV1 SBSPON SC5D SCAPER SCARA3 SCD SCGB1A1 SCML2 SCNN1A SDC2 SDC3 SDCBP SDCCAG8 SDHAF3 SDK1
SDR16C5 SEC11C SEC22B SEC23B SEL1L3 SEMA3A SEMA4D SEMA6B SEPTIN3 SEPTIN8 SERGEF SERPINB3 SERPINB4 SERPINB8 SERPINE2 SERPING1 SERTAD2 SERTAD4 SESN3 SESTD1 SETBP1 SETMAR SF3B6 SFMBT2 SFR1
SFRP4 SGPP2 SH3BGRL2 SH3BP4 SH3D19 SH3GL2 SH3PXD2B SH3YL1 SHANK3 SHH SHISA2 SHISAL1 SHTN1 SIAE SIAH1 SIMC1 SIPA1L2 SIRPB1 SIRT1 SIRT5 SKA1 SKAP2 SLAIN1 SLC10A4 SLC12A7
SLC16A14 SLC16A2 SLC16A6 SLC16A9 SLC1A3 SLC22A23 SLC24A3 SLC25A13 SLC25A21 SLC2A13 SLC2A8 SLC30A3 SLC35D3 SLC35F3 SLC4A4 SLC6A17 SLC6A20 SLC7A2 SLC7A8 SLCO2A1 SLFN5 SLIT3 SMAD9 SMAP1 SMARCA1
SMIM10L2B SMIM19 SMIM26 SMIM29 SMIM3 SMIM30 SMKR1 SMOX SNAP91 SNAPC5 SNCA SNTB1 SNX10 SNX16 SNX2 SNX9 SOAT2 SOD2 SORBS1 SORL1 SOWAHA SOWAHC SOX5 SOX7 SP8
SPA17 SPATA13 SPATA18 SPATA6 SPATA7 SPC25 SPICE1 SPMIP4 SPOCK2 SPON2 SPRED2 SPRR1A SPRR1B SPRR3 SPTSSB SQOR SRBD1 SRFBP1 SRP54 SRPK2 SRPX SSX2IP ST3GAL6 ST6GAL2 ST6GALNAC2
STAC2 STARD4 STAU2 STEAP4 STK26 STK32B STMP1 STN1 STON2 STOX1 STOX2 STRBP STRIP2 STX18 STX3 STXBP1 SUCLG1 SUSD5 SVEP1 SVIP SYCP2 SYK SYNE3 SYNJ2 SYNM
SYPL2 SYT12 SYT17 SYT6 SYT7 SYTL2 TAB2 TADA1 TBC1D15 TBC1D7 TBC1D8B TBC1D9 TC2N TCAIM TCEAL8 TCEAL9 TCF7 TCF7L1 TCN1 TDRD3 TDRD7 TDRKH TENM3 TESC TESK2
TEX15 TEX30 TFAP2C TFCP2L1 TGFA TGFBR3 THBD THOC7 THSD4 TIAM1 TIFA TIGAR TIMCC TIMP3 TINCR TIPARP TIPE3 TJP2 TLE2 TLN2 TMC6 TMCC1 TMEM106C TMEM117 TMEM125
TMEM126B TMEM135 TMEM14A TMEM154 TMEM170B TMEM176B TMEM178B TMEM182 TMEM200A TMEM238L TMEM38B TMEM45B TMEM60 TMEM65 TMEM71 TMEM98 TMOD1 TMOD2 TMPRSS13 TMPRSS4 TMT1B TMTC1 TMTC4 TMX4 TNFAIP8
TNFRSF11A TNFRSF21 TNFRSF8 TNIK TNNT1 TNRC6C TNS4 TOX4 TP53I11 TP53RK TP63 TPMT TPPP TPT1 TRABD2A TRABD2B TRAK1 TRDMT1 TRIB1 TRIB2 TRIM31 TRIM36 TRIM38 TRIM4 TRIM69
TRIM9 TRIQK TRMT6 TSHZ1 TSHZ2 TSHZ3 TSLIG1 TSLP TSPAN12 TSPAN13 TSPAN18 TSPAN33 TSPAN7 TTC1 TTC33 TTC39A TTC7B TTC9 TTLL7 TUB TUBB2B TUBB4A TXN2 TXNRD3 TYMS
UACA UAP1 UBC UBE2E1 UBE2F UBE2J1 UBE2QL1 UBE2T UBL3 UBR7 UBXN2B UCHL3 UCP1 UFSP2 UGT1A1 UGT1A7 ULBP1 UMAD1 UNC13A UNC13B UNC5A UQCRB USP2 USP32 UST
UVRAG VASH1 VAV3 VDAC2 VDAC3 VEGFA VEPH1 VGLL2 VPS29 VPS41 VPS45 VPS8 VRK1 VSNL1 VWA5A WASF3 WASHC3 WDFY1 WDR17 WDR41 WDR7 WDSUB1 WFDC2 WIPI1 WNT11
WNT3A WNT6 WNT7B WNT9A WT1 XDH XK XKRX XYLT1 YEATS4 YPEL5 ZBTB10 ZBTB18 ZBTB46 ZBTB7C ZCRB1 ZFAND6 ZIC2 ZIC5 ZMYND11 ZNF114 ZNF165 ZNF260 ZNF277 ZNF385B
ZNF467 ZNF503 ZNF516 ZNF664 ZNF704 ZNF711 ZNF83 ZNG1A ZNRF2 ZWINT

Down-regulated or lower (1510):
A4GALT, ABCA2, ABCA4, ABCA7, ABCB6, ABCB9, ABCC1, ABCC10, ABCC4, ABCC9, ABCD1, ABHD15, ABHD16A, ABL1, ACAP1, ACD, ACIN1, ACLY, ACOD1, ACOT2, ACP2, ACSM4, ACTG1, ACTMAP, ACTN1,
ADAM15, ADAM19, ADAMTS15, ADAMTS3, ADAMTS4, ADAMTS6, ADAMTS7, ADAMTSL1, ADAR, ADCY6, ADCY7, ADD1, ADGRA2, ADGRE5, ADGRG6, ADPGK, AGER, AGMAT, AGO2, AGPAT4, AGRN, AHDC1, AIFM1, AJM1, AJUBA,
AK8, AKAP1, AKAP17A, AKAP8, AKR1B1, ALDH1A1, ALDH1B1, ALDH2, ALG1, ALG3, ALG8, ALKBH1, ALKBH2, ALPP, AMER1, AMIGO2, AMMECR1L, AMOTL2, AMPD2, ANAPC1, ANGPT1, ANKLE1, ANKLE2, ANKRD11, ANKRD52,
ANKS1A, ANKZF1, ANO6, ANPEP, ANTXR1, AOC2, AOC3, APAF1, APBB3, APLP2, APMAP, APOL6, APP, ARFGAP1, ARHGAP1, ARHGAP17, ARHGAP31, ARHGAP32, ARHGEF17, ARHGEF2, ARHGEF7, ARID1B, ARL10, ARL17B, ARMC5,
ARSI, ARSJ, ARTN, ASAP1, ASB1, ASL, ASPHD1, ASXL1, ASZ1, ATAD3A, ATAD3B, ATAT1, ATF6B, ATG16L2, ATG9A, ATN1, ATP13A1, ATP13A2, ATP2A2, ATP5MF-PTCD1, ATP6AP1, ATP6V0A2, ATP8B3, ATRN, ATXN1,
ATXN1L, ATXN2, ATXN2L, ATXN7L2, AXIN1, AXL, B3GALNT1, B3GALNT2, B3GALT6, B3GNT7, B4GALT4, B4GAT1, BACE1, BAZ1B, BAZ2A, BCKDK, BCL9L, BCS1L, BDNF, BFAR, BIN1, BLNK, BLTP2, BMP1, BMP4,
BMP5, BMS1, BOP1, BRD1, BRD4, BRI3BP, BTBD19, BTN2A1, BUD23, BZW2, C11orf24, C15orf62, C1D, C1QTNF6, C2CD2, C2CD2L, C3, C3orf62, CA9, CABP5, CACNA1E, CACNB1, CALR, CALU, CAMK2A,
CAMK2G, CAMSAP1, CANT1, CANX, CAP1, CAPN15, CARM1, CASC3, CAV1, CAV2, CAVIN1, CBL, CBX6, CCAR2, CCBE1, CCDC134, CCDC137, CCDC80, CCDC85C, CCDC86, CCDC9, CCDC9B, CCL16, CCN2, CCN4,
CCNL2, CD109, CD276, CD2BP2, CD320, CD68, CD82, CDC25A, CDC42EP2, CDC42SE1, CDH15, CDH2, CDH24, CDK11A, CDK12, CDK6, CDR2L, CDS2, CDV3, CELF1, CELSR2, CELSR3, CEMIP2, CENPT, CENPV,
CEP170, CEP85, CERCAM, CERS2, CERS6, CFAP99, CFH, CGAS, CHADL, CHD4, CHD8, CHERP, CHID1, CHN1, CHPF, CHPF2, CHRDL2, CHST3, CHSY1, CKAP4, CLCN2, CLCN4, CLCN6, CLCN7, CLN6,
CLPB, CLPTM1, CLPTM1L, CLSTN1, CLUH, CMKLR2, CNN2, CNNM4, CNOT12, CNOT9, CNPY4, COL10A1, COL12A1, COL15A1, COL16A1, COL18A1, COL1A1, COL27A1, COL3A1, COL4A1, COL4A2, COL4A5, COL5A1, COL5A2, COL5A3,
COL6A1, COL6A2, COL6A3, COL7A1, COL8A1, COLGALT1, COPS7B, COQ4, CORO1C, COX15, CPA4, CPM, CPSF1, CPSF7, CPTP, CRAMP1, CRAT, CREB3L1, CREB3L2, CREB3L4, CRPPA, CRTAC1, CRTAP, CRTC2, CRYBG2,
CSF1, CSK, CSKMT, CSPG4, CSRNP2, CTNND1, CTSC, CTSZ, CTXN1, CWC25, CWF19L1, CXCL1, CXCL14, CXCL2, CXCL3, CXCL6, CXCL8, CXorf38, CYB561, CYB561A3, CYB5R3, CYBC1, DACT1, DAG1, DAGLB,
DARS2, DBN1, DCN, DCUN1D5, DDB1, DDOST, DDR1, DDR2, DDX28, DDX39B, DDX54, DDX56, DDX60L, DEGS1, DELE1, DENND11, DENND2B, DENND4B, DENND5A, DFFA, DGCR2, DGKD, DHRS11, DHX33, DIAPH1,
DIDO1, DISP2, DIXDC1, DKK3, DLGAP4, DLST, DMAP1, DMPK, DNAJA3, DNAJB12, DNAJB13, DNAJB6, DNASE1L1, DNM2, DOLK, DOLPP1, DPAGT1, DPH7, DPP9, DRAM1, DSC3, DSE, DSEL, DSPP, DTD1,
DUS2, DYRK1B, DZIP1L, EARS2, ECE1, ECSIT, EDIL3, EEF2K, EFEMP1, EFNB2, EGFLAM, EHBP1L1, EHD2, EHMT2, EIF4B, EIF4ENIF1, EIF4G1, EIF5AL1, ELAC2, ELL2, ELOA, EMC1, EME2, EML3, EMP3,
ENC1, ENG, ENGASE, ENKD1, ENTR1, ENTREP3, EOGT, EP400, EPHA5, EPHB4, EPHX1, EPYC, ERCC2, ERLIN1, ERRFI1, ESYT1, ETS1, ETV6, EVI2A, EWSR1, EXT2, EXTL3, F11R, F3, FAF2,
FAM120A, FAM168B, FAM20C, FAM216A, FAM53B, FAN1, FANCA, FARP2, FASTKD5, FAT4, FBN1, FBRS, FBXL18, FBXL19, FBXL6, FBXO31, FBXO32, FBXO41, FCRLB, FDCSP, FECH, FERMT3, FHDC1, FKBP10, FKBP11,
FKBP14, FKBP7, FKBP9, FKRP, FLII, FLNA, FLNB, FMOD, FN1, FNBP4, FOSL2, FOXG1, FOXJ2, FOXK1, FOXO3B, FOXP3, FOXRED2, FOXS1, FRAS1, FRMD6, FSTL1, FTSJ3, FURIN, FXYD5, FZD4,
FZR1, G6PC3, GABRP, GAD2, GALNT18, GALNT6, GANAB, GART, GAS2L1, GASK1B, GATAD2A, GATAD2B, GATD1, GBP1, GCC1, GCN1, GDPD3, GEMIN4, GEMIN5, GFOD1, GFOD2, GGA3, GGCX, GGT5, GHDC,
GIGYF1, GIGYF2, GJA5, GJD3, GLB1, GLG1, GLIPR1, GLIS2, GLIS3, GLMN, GLP2R, GLS2, GLYR1, GMIP, GNAI2, GNG2, GNLY, GNPDA1, GOLGA3, GOLGA6L7, GOLGA8J, GPAA1, GPAT4, GPN2, GPR135,
GPR161, GPR17, GPR176, GPR21, GPSM3, GPT2, GREM1, GRHL2, GRINA, GSPT1, GTF2E1, GTF2H2, GTF2H4, GTF3C1, GTF3C4, GTPBP4, GULP1, GUSB, GYS1, HACL2, HAS2, HCFC1, HDAC7, HDHD5, HEG1,
HERPUD1, HES7, HEXA, HFE, HHIP, HIC1, HM13, HNRNPH1, HNRNPM, HPSE, HR, HSF4, HSPA5, HSPA9, HSPG2, HTR7, HYOU1, IARS2, ICAM1, ICAM5, ICOSLG, IFFO2, IGF2BP2, IGF2R, IGFBP4,
IGSF11, IKBIP, IL11, IL15RA, IL18BP, IL1RAP, IL1RAPL2, IL20RB, IL27RA, IL32, IL40, IL4I1, IL7R, ILF3, IMMT, IMP4, INCA1, ING5, INHBA, INO80E, INPP5E, INTS1, IP6K2, IQGAP3, IRS1,
ITGA4, ITGA5, ITGAV, ITPRIP, JAG1, JMJD6, JPH2, JRK, KAT2A, KBTBD6, KCND1, KCND2, KCNE3, KCNIP3, KCNJ15, KCNJ6, KCNN4, KCTD10, KCTD13, KCTD7, KDELR1, KDM1A, KDM2A, KHSRP, KIAA0319L,
KIAA2013, KIF18B, KIF1C, KIRREL1, KLF16, KLF6, KLHL11, KLHL18, KMT2B, KMT2D, KPNA6, KRT17, KRT4, KRT5, L1CAM, L2HGDH, L3HYPDH, LACTB, LAG3, LAMA4, LAMA5, LAMB1, LAMC1, LAMC2, LAMP1,
LAPTM4B, LARP1, LARS2, LASP1, LBHD1, LDB2, LDHD, LENG8, LETM1, LETMD1, LFNG, LGALS3BP, LIMD2, LIME1, LITAF, LIX1L, LMAN2L, LMF2, LMNB2, LOXL2, LPAR2, LPCAT4, LPIN3, LRCH3, LRFN3,
LRFN4, LRIG1, LRIG2, LRIT3, LRP10, LRRC10, LRRC14, LRRC41, LRRN4, LSR, LTB4R, LTBP3, LTBR, LTO1, LUM, LUZP1, LYAR, LZTS2, MAGT1, MAMDC4, MAML1, MAN1B1, MAN2A2, MAN2B1, MAP1B,
MAP2K7, MAP3K11, MAP3K14, MAP3K3, MAP4, MAP7D1, MAPK12, MAPK15, MAPK8IP3, MARCKS, MARCKSL1, MARS1, MARS2, MARVELD1, MATN2, MAU2, MAX, MBD4, MBOAT7, MCCC2, MCFD2, MCM3AP, MDC1, MDK, MED15,
MED22, MED26, MEF2D, MEFV, MEGF8, MEIS1, MELTF, MEN1, MEPCE, MESD, METTL16, MEX3A, MFSD12, MGRN1, MICAL1, MICAL2, MICAL3, MICALL1, MIDEAS, MIGA2, MIIP, MIURF, MKNK2, MLEC, MLXIP,
MMAB, MMP12, MMP14, MMP15, MMP19, MMP2, MMP9, MMS19, MNMIP1, MNT, MOGAT1, MOGAT2, MOGS, MOK, MORC2, MOV10, MOXD1, MPP3, MRC2, MRPL4, MRPS2, MRPS27, MRTFA, MS4A4E, MSL1,
MSN, MST1R, MTA2, MTCL2, MTG1, MTG2, MTHFD1L, MTMR4, MTSS2, MXRA8, MYBBP1A, MYC, MYH16, MYH9, MYL9, MYO10, MYO1E, MYO9B, MYORG, MYT1, NAA25, NAA40, NAAA, NACC1, NACC2,
NAGLU, NAT10, NAT9, NAV1, NAXD, NBPF1, NBPF19, NCBP3, NCDN, NCEH1, NCKAP5L, NCLN, NCOR2, NCSTN, NDST1, NDUFA2, NDUFC2-KCTD14, NDUFS1, NDUFS2, NECAP2, NECTIN3, NEU3, NFE2L1, NFIX, NFKBID,
NFKBIZ, NFS1, NID2, NISCH, NLGN2, NOCT, NOL4L, NOL6, NOLC1, NOMO1, NOMO2, NOMO3, NOP14, NOP2, NOP56, NOTCH1, NOTCH2, NOTCH3, NPDC1, NPRL3, NR2F6, NRARP, NRG1, NRM, NRP1,
NRP2, NT5DC3, NUDT16, NUP153, NUP160, NUP98, NXF1, NXN, ODAPH, OGG1, OPRM1, OR10A3, OR2A25, OR2L2, OR5T2, OR8D4, ORAI2, OS9, OSBPL7, P2RX5, P2RX6, P2RY6, P3H1, P3H4, P4HA1,
P4HA2, P4HA3, P4HB, PABPC1, PABPC4, PAEP, PAPLN, PAPPA, PAPSS2, PAQR7, PARS2, PATZ1, PCDHGA4, PCDHGB6, PCDHGC3, PCED1B, PCNT, PCNX3, PCSK7, PCYOX1, PDCD11, PDCD1LG2, PDGFC, PDIA4, PDIA5,
PDIA6, PDLIM5, PDLIM7, PDPR, PDZD2, PEDS1, PEG10, PELP1, PER1, PEX6, PF4, PFAS, PFKFB4, PGM2L1, PHACTR4, PHETA2, PHF8, PHKG2, PHLDB1, PHLPP2, PI16, PIEZO1, PIGG, PIGN, PIGO,
PIGS, PIGW, PIM2, PIP5K1A, PISD, PITX2, PKD1, PLA2G15, PLA2G2A, PLAC8, PLAT, PLBD2, PLEKHG2, PLEKHG4B, PLEKHN1, PLK2, PLOD1, PLOD2, PLOD3, PLSCR3, PLXNA1, PLXNA3, PLXNB1, PLXNB2, PLXND1,
PML, PMPCA, PNKD, PNMA1, PNPLA6, PODNL1, POFUT1, POFUT2, POGLUT1, POLE, POLG2, POLGARF, POLH, POLR1A, POLR1G, POLR2A, POM121, POM121C, POMGNT1, POMK, POMT1, POPDC1, PORCN, POTEF, PPFIBP1,
PPIF, PPM1F, PPME1, PPP1R10, PPP1R18, PPP1R26, PPP1R9B, PPP3CA, PPRC1, PPT2, PRAG1, PRDM1, PRICKLE1, PRKAB2, PRKAR2A, PRKCA, PRKCSH, PROB1, PROSER1, PRPF3, PRPF8, PRR11, PRR12, PRR3, PRRC2A,
PRRC2B, PRSS23, PRSS37, PSEN1, PSENEN, PSMG4, PTBP2, PTCD1, PTCD2, PTCD3, PTCH1, PTDSS1, PTGER4, PTGES2, PTGFR, PTGFRN, PTGIR, PTHLH, PTK2B, PTK7, PTMA, PTPN14, PTPRA, PTPRF, PTPRN,
PUS1, PUS7, PVR, PXDN, PYDC1, QPCTL, QSOX1, QSOX2, QTRT1, RAD52, RAP2B, RAVER1, RBFOX2, RBM14-RBM4, RBM15, RBM28, RBM4, RBM5, RBM6, RBMS3, RCC1L, RCE1, REC8, RELT, RETREG3,
RFLNA, RFNG, RFX3, RGMB, RHBDD3, RHBDF2, RHOV, RILPL1, RILPL2, RIN2, RNASE12, RNF121, RNF122, RNF167, RNF169, RNF207, ROBO1, ROBO4, ROM1, RORA, RPL7L1, RPN1, RPN2, RPRD2, RRAD,
RRBP1, RRP1B, RSKR, RTEL1, RTL10, RTL3, RTL9, RTN4, RUNDC1, RUNX1, RUNX3, RUSC1, S100A3, S1PR1, S1PR2, S1PR3, SAA2, SARM1, SART3, SCAMP3, SCAP, SCARB1, SCG2, SCG5, SCO1,
SDC1, SDF4, SDHA, SEC14L1, SEC14L3, SEC23A, SEC31A, SEC61A1, SEC61A2, SELENBP1, SEMA3F, SEMA4C, SEMA7A, SENP3, SERAC1, SERPINA3, SERPINB7, SERPINE1, SERPINH1, SET, SETD1B, SETD5, SEZ6L2, SF1, SF3A1,
SF3A3, SF3B3, SGCE, SGSM2, SH3BP2, SHMT2, SIDT2, SIRT3, SKIC2, SLC12A8, SLC12A9, SLC13A3, SLC16A1, SLC16A3, SLC16A5, SLC17A5, SLC17A8, SLC17A9, SLC19A1, SLC1A5, SLC20A1, SLC20A2, SLC22A5, SLC23A1, SLC24A1,
SLC24A4, SLC25A15, SLC25A22, SLC25A37, SLC26A1, SLC26A2, SLC26A6, SLC27A3, SLC27A4, SLC29A1, SLC2A1, SLC31A1, SLC35A2, SLC35B2, SLC35C1, SLC35E1, SLC35E2B, SLC38A10, SLC38A7, SLC38A9, SLC39A1, SLC39A10, SLC39A13, SLC39A14, SLC39A7,
SLC3A2, SLC41A1, SLC43A3, SLC44A2, SLC45A3, SLC4A11, SLC4A2, SLC52A2, SLC5A6, SLC61A1, SLC66A2, SLC6A12, SLC6A15, SLC6A6, SLC6A9, SLC75A1, SLC7A1, SLC7A5, SLC7A6, SLC8A1, SLC8B1, SLC9A1, SLC9A7, SLC9A8, SLC9D1,
SLFNL1, SLIT2, SLITRK5, SMARCA4, SMARCC1, SMPD1, SMYD4, SNAI1, SNAPC4, SNCG, SND1, SNX19, SNX33, SON, SORBS2, SORBS3, SOX12, SOX4, SP140L, SP8, SPARC, SPATA24, SPG7, SPINT1, SPNS1,
SPOCD1, SPPL2B, SPPL3, SPRN, SPTAN1, SPTBN1, SPTBN2, SRC, SRCAP, SRF, SRPX2, SRRM1, SRRM2, SRRT, SSR2, ST3GAL2, ST8SIA4, STARD3, STAT6, STBD1, STIM1, STIMATE-MUSTN1, STIP1, STK38, STRA6,
STT3A, STX16, SUGP2, SUN1, SUN2, SUOX, SUPT5H, SURF4, SUSD1, SYDE1, SYNGAP1, SYT12, SYVN1, TAGLN, TANC1, TAOK2, TAPBP, TAPBPL, TARS2, TAS2R1, TBC1D10A, TBC1D3L, TBL2, TCERG1, TCF7L2,
TCIRG1, TCOF1, TCP11L1, TDO2, TEF, TEKTIP1, TELO2, TENM2, TET1, TET3, TEX261, TFAP4, TGFB1I1, TGFB2, TGFB3, TGFBI, TGFBR1, TGFBR2, TGIF2, TGM2, TGOLN2, THBS1, THOC5, THRAP3, TIMM44,
TLCD3A, TLE4, TLL1, TLN1, TLR6, TM2D2, TM4SF1, TM4SF19, TM9SF1, TM9SF4, TMBIM1, TMED1, TMED9, TMEM101, TMEM109, TMEM115, TMEM132A, TMEM138, TMEM140, TMEM161A, TMEM169, TMEM184B, TMEM185B, TMEM201, TMEM214,
TMEM231, TMEM248, TMEM259, TMEM39A, TMEM39B, TMEM43, TMEM44, TMEM63A, TMEM79, TMPPE, TMPRSS3, TMUB2, TNFAIP2, TNFRSF10A, TNFRSF10B, TNFRSF1A, TNFSF13, TNNC1, TNS1, TNS2, TNS3, TOB2, TOMM34, TOP3A, TOR1B,
TOR3A, TOR4A, TP53, TP53AIP1, TP53BP1, TP53I13, TPBG, TPCN1, TPCN2, TPGS1, TPM2, TPM3, TPM4, TPRN, TPST1, TRAF3, TRAM2, TRAP1, TRIM14, TRIM16, TRIM46, TRIM7, TRIO, TRIP10, TRPC6,
TRPM4, TSPAN10, TSPAN11, TSPAN4, TSPAN8, TSPYL4, TSR1, TSSK4, TTC17, TTC31, TTC9C, TTL, TTYH3, TUFM, TUT1, TWIST1, TWNK, TXNDC11, TXNDC15, TXNRD2, U2AF2, UBA1, UBALD1, UBAP2, UBFD1,
UBIAD1, UBN1, UBQLN4, UCN2, UGCG, UGDH, UGGT1, ULK1, UNC119B, UNC13D, URB1, URB2, USP11, USP35, VARS1, VASN, VASP, VCAM1, VCAN, VCL, VEGFC, VIM, VPS18, VSIR, VWA3A,
WDR1, WDR20, WDR27, WDR33, WDR4, WDR62, WDR81, WIPF1, WNK4, WNT5A, WWC2, XKR8, XPC, XPO5, XPO6, XYLT2, YAP1, YDJC, YEATS2, YIPF2, YJEFN3, YY1AP1, ZBTB4, ZC3HAV1L, ZDHHC5,
ZDHHC7, ZDHHC8, ZEB2, ZFP36L1, ZFTA, ZFYVE27, ZIC4, ZMIZ1, ZMYM3, ZNF107, ZNF142, ZNF263, ZNF282, ZNF286A, ZNF3, ZNF300, ZNF324, ZNF346, ZNF362, ZNF417, ZNF469, ZNF488, ZNF500, ZNF512B, ZNF513,
ZNF525, ZNF526, ZNF550, ZNF556, ZNF561, ZNF562, ZNF579, ZNF580, ZNF587, ZNF598, ZNF599, ZNF609, ZNF626, ZNF646, ZNF66, ZNF692, ZNF695, ZNF699, ZNF707, ZNF709, ZNF724, ZNF736, ZNF738, ZNF778, ZNF783,
ZNF786, ZNF839, ZNF865, ZNF91, ZNF93, ZNFX1, ZSCAN29, ZSWIM1, ZSWIM9, ZYX
